# CPC006 HEC108 6H-quinacrine dihydrochloride dihydrate-10.0

Organism: Homo sapiens
Source: Enrichr library LINCS L1000 Chem Pert
Set type: genes differentially expressed after treatment with a drug or compound
Resource: https://clue.io/

Up-regulated or higher (46):
ALOX5AP ANK2 AQP1 ARHGAP32 ATP2B1 ATRX BMP3 BMP7 BTN3A1 CASP6 CCND3 CDC45 CLCNKB COQ8A CPNE6 CSDE1 CTBP2 CTTN DDX28 DTNA EDEM3 GJB3 GULP1 HAVCR1 HSPG2
IFNGR1 ITCH ITIH4 KCND3 KDM3A KLHL21 KLK3 LSM14A MARS1 MELK MVB12B NALF2 NAXD NEDD4L NOTCH1 NOX1 NPAS2 NRF1 PLEKHH3 RTN3 TM9SF1

Down-regulated or lower (32):
ABHD2, ABHD5, AMIGO2, AP3S2, APOC4, ASGR2, AURKA, BLOC1S1, BMAL1, BRCA2, CD74, CPSF7, CRTC3, CRY2, CTTN, CYTH1, DDX19A, DNAH9, DPF2, ELAC2, FKBP4, GDI2, GET1, GPR31, GRB10,
H2BC21, HESX1, HFE, PRR5, PSMD2, RAB27A, ZMYM2
